AE-69-CH29_10uM
Homo sapiens, Harmonizome dataset NIBR DRUG-seq U2OS MoA Box Gene Expression Profiles

Dose=10uM, 3-Pyridinecarboxylic acid, 1-(2-(((diphenylmethylene)amino)oxy)ethyl)-1,2,5,6-tetrahydro-, GAT-1 Inhibitors targeting SLC6A12 (Novartis, 4515)

Link: https://pubchem.ncbi.nlm.nih.gov/compound/4515
Set type: drug perturbation
Association: gene-drug perturbation associations by differential expression of gene following drug perturbation
Measurement: gene expression by RNA-seq

Increased expression (7):
- FBXW5 (F-box and WD repeat domain containing 5)
- UBC (ubiquitin C)
- PSMB3 (proteasome 20S subunit beta 3)
- KRT18 (keratin 18)
- RPL37A (ribosomal protein L37a)
- FAU (FAU ubiquitin like and ribosomal protein S30 fusion)
- SNU13 (small nuclear ribonucleoprotein 13)

Decreased expression (6):
SAA2, SMOX, WNT10A, CHST10, ATP6V0C, APEX1
